# Transcription Factors Encoding Genes Enriched In Microglia Cells PMID25186741

Organism: Mus musculus
Source: Enrichr library HDSigDB Mouse 2021
Set type: gene signatures collected for Huntington's disease research
Resource: https://www.hdinhd.org/

Genes (9):
- Irf8 (interferon regulatory factor 8)
- Cebpa (CCAAT/enhancer binding protein alpha)
- Ikzf1 (IKAROS family zinc finger 1)
- Runx1 (runt related transcription factor 1)
- Irf5 (interferon regulatory factor 5)
- Batf3 (basic leucine zipper transcription factor, ATF-like 3)
- Irf4 (interferon regulatory factor 4)
- Spi1 (Spi-1 proto-oncogene)
- Mlxipl (MLX interacting protein-like)

Study: PMID:25186741
